Organism: Homo sapiens
Source: CytoSig, expression response to cytokine treatment

Most responsive genes, best first:
Up: NRP1, SERPINB8, ANXA5, DRAM1, IFI6, ITGA2, RAB11FIP5, NPAS2, CLIC4, SLC9A1, MTMR10, MT2A, SH3BGRL3, BCAR3, EHD1, JAK1, CLIP4, MT1X, FYN, IRF9, KLF6, USP27X, PFKFB3, PLXNA1, CD82, ZFP36L1, ADPRH, ZNF83, IRF7, MFSD6, SSH1, THBS1, B4GALT1, TOR1AIP2, TMOD3, ADAR, MXRA8, JUND, GLTP, EIF3J, FOXN2, MAN1A2, GPC1, SCD, TNFAIP3, C3orf52, B4GALT5, SLC20A1, FOSL1, RHOB, ADAM9, MVP, DCTN5, HEG1, EGR3, ABCD3, LBH, KDELR3, TIAM1, CHMP1B, ATXN1, KLHL2, CDC42BPB, PLPP3, PANX1, MFGE8, NFKBIA, SEC61A1, KLHL18, UBE2A, TWSG1, TICAM1, KLF13, NETO2, S100A2, EPAS1, XYLT2, ACTR2, LHFPL2, PLCXD1, PLAT, KRBOX4, IL13RA1, PTTG1IP, DUSP3, ZSWIM8, WASF3, ARHGAP17, DUSP4, RALB, TRADD, CCNE2, MCL1, GOLPH3, VAMP2, AKAP12, FNBP1, SLC7A6, TNFRSF10D, CTSL, RAB6B, JUN, IER3, RELA, CAMK2N1, ENC1, AFTPH, SPTBN1, TNC, PIGA, KIAA0100, MOCOS, MAP1B, NEU1, CRMP1, TOR1B, EMC3, IKBKB, TWF1, IGSF3, FGD6, SKI, PELI1, ATP6V1D, DUSP5, AEN, G0S2, PPP1R2, WFS1, RGL1, SDF4, EIF4G3, SOWAHC, IGF1R, ZYX, SERPINB1, EHD4, RHEB, TTPAL, MFHAS1, ZNF562, GBE1, ADARB1, NFKB2, APPBP2, TMEM45A, TSEN2, PHLDA2, FKBP2, FTH1, DDX58, TYW1, TRAM1, PTPN21, SLC31A1, LAMA3, EXOG, LMAN1, NT5E, PTPN1, METTL1, TMSB10, FAM135A, PDE4DIP, ACTN4, SLC2A8, MCCC2, EIF1, TEX10, FLNB, PAFAH1B1, PPP2R2A, CEMIP, CCT8, DAZAP2, TAPT1, MAP1LC3B, SLC11A2, PRDM1, GPRC5A, CDK2, SPCS3, PSAT1, GRN, RASA3, TMED2, CD44, AKAP13, PERP, ATP6V0A1, AKIRIN1, SQSTM1, SEMA5A, STAM2, FOLR2, COPZ1, CALU, GLA, ARL2BP, SWAP70, ITCH, APPL2, G3BP1, SMARCC1, XIAP, DNAJA4, SOS2, FERMT2, MAT2A, RIPK1, MBTPS2, ZNF106, DVL3, TPM4, CDK19, CRISPLD2, MYO1E, YPEL5, PLA2G4C, GOLGA4, SNX13, ZNF160, MAP7D3, SCN1B, RPS6KB1, MAFF, SLC2A1, DLK2, SETD6, SLC39A8, TIPARP, SEMA6A, CSRP1, MAP3K1, ZNF22, SPHK1, MCPH1, EVI5, EFHD2, AKR1B1, GMEB1, NECAP1, PIP4K2C, ZNF701, AMMECR1, MAP7D1, TRIM32, UPP1, RRAS, GNA11, PEA15, ACTB, EXOC5, PFKFB2, PIK3C2B, SLC16A4, GABPB1, PREP, YWHAZ, ACTA2, WNK1
Down: SP4, ISCA1, SDHAF3, HMCES, NUDT2, CCNF, SERPINI1, PELP1, PER2, KIF20B, TAOK2, ATF1, SLTM, SLC25A15, JADE1, GTPBP8, ABHD6, UVRAG, STIL, IGHMBP2, FUS, HSD17B1, EIF4E, CCNA2, DLGAP5, CBLL1, SRF, UBR5, DSCC1, GCDH, THOC2, POLR1E, HELLS, ITPA, ACADM, HMGN3, ANP32A, RCAN3, KCTD9, CHCHD3, RIF1, ERICH1, PIM1, ZFAND1, TFAM, AKIP1, ACTR10, XPC, MAGEH1, CDKN1B, SMIM14, CLK2, NEMP1, HSPB1, COL18A1, IFT74, ZMYM2, MED25, ZNF623, ANAPC10, MAPK3, ZNF282, NDUFS2, QPCT, DYNC1LI1, YARS2, GGH, SLBP, KCTD5, TUBD1, NPRL3, UBA2, KLHL28, METTL4, CLASRP, C9orf78, GTF2F1, DUS2, MTX2, USP8, STOML2, PPP1R10, ZKSCAN3, RTCA, BRD1, SRP9, MED27, LASP1, CCNG1, TSR2, NME7, KCTD13, FER, CDCA4, SMCHD1, PTGES2, FAM193A, BCS1L, CHCHD7, ANP32B, USF2, ATP11B, STMN3, STK19, HIGD1A, SPAG7, CNPPD1, SLC35A5, DGCR6L, ATRAID, BUD31, LRFN4, CHMP5, RRBP1, GPR153, LDLRAP1, SLC25A12, PSMG1, EMC2, GLUD2, KLHDC3, DHTKD1, AGL, CDC7, HNRNPF, SSBP3, ORAI3, ZNF428, CNIH4, ZNF529, ANKRD28, COPS6, OXSM, FBXW4, MEX3C, APPL1, RNF141, RBM41, CHPT1, PSMA2, DUS4L, GNA13, IQSEC1, HMMR, LARP4, OPA1, COMMD4, VBP1, LSM5, USP7, TBCB, UPF3B, NDC80, LRRFIP1, CSRNP2, NASP, AFG3L2, HRAS, GRAMD4, RRNAD1, NDUFA8, HBP1, POLR3K, POLR3G, VIPAS39, HDDC2, YTHDF3, BLVRA, RNF138, FECH, SCFD1, ATP8B1, CDK13, PIGB, IFT81, KLF4, ZSWIM1, MED22, SMIM8, TIA1, TBC1D31, ZNF200, UBXN2B, MTX1, COQ2, NOC2L, CNDP2, ZBTB44, HSD17B11, NOL11, RNASET2, ZNF322, STK3, TRIM28, ZNF451, CETN3, MTRF1, ZDHHC17, CEP41, TRAPPC8, CRIP1, SUCLG1, DNAAF2, TNPO2, ERH, HBEGF, HERPUD1, APAF1, NFKBIB, PIN4, JAG2, C12orf29, NDUFB3, RABEPK, GTF2F2, PIK3C3, CREB1, MRPS7, UPF2, MCF2L, RASA1, ZFYVE16, NPAT, TFCP2, SRSF3, DBR1, CRYZ, GOLGA7, ROGDI, METTL5, ZNF767P, PSPC1, LANCL1, UBE2G2, MRPL40, RIT1, MPC2, ABI2, DOLPP1

Cytokine: CXCL12